Precog database taken score greater, PMC6679006 (Table2)
Homo sapiens, Enrichr library Table Mining of CRISPR Studies

Study: PMC6679006
Set type: hits from tables of published CRISPR screens

Genes (15):
- PFN1 (profilin 1)
- FDPS (farnesyl diphosphate synthase)
- REEP4 (receptor accessory protein 4)
- USP21 (ubiquitin specific peptidase 21)
- PRCC (proline rich mitotic checkpoint control factor)
- FLAD1 (flavin adenine dinucleotide synthetase 1)
- SCAMP3 (secretory carrier membrane protein 3)
- RUSC1 (RUN and SH3 domain containing 1)
- ILF2 (interleukin enhancer binding factor 2)
- UBB (ubiquitin B)
- HDGF (heparin binding growth factor)
- CLK2 (CDC like kinase 2)
- EIF4A1 (eukaryotic translation initiation factor 4A1)
- UBQLN4 (ubiquilin 4)
- MLLT11 (MLLT11 transcription factor 7 cofactor)
